KNOP1
Homo sapiens, CM4AI KOLF21J CRISPRi Gene Perturbation Atlas, Harmonizome

Up-regulated genes (229):
ABCA9, ADGRA3, APLN, APOF, ARHGAP45, ARHGEF9, ARMCX5-GPRASP2, ASCL3, ASPN, AWAT1, B3GNT8, BAMBI, BGN, BMPR1A, BTNL9, C11orf91, C1orf105, C2CD3, C3AR1, C4BPA, C8B, C8orf74, CA5A, CARD16, CATSPERD,
CCDC198, CCDC27, CCDC62, CCDC92, CCL27, CCNB3, CD14, CD177, CD244, CD27, CD48, CD52, CD80, CELA2B, CELF3, CFAP65, CFAP95, CFC1, CHCT1, CHP1, CHRD, CLPSL1, COX8C, CSAG3, CSDC2,
CTXN2, CX3CR1, CXCL13, CYP2A6, CYP3A43, DDX4, DMRT1, DOCK9, EDAR, EDN3, EFHB, ENPP3, EXTL1, FABP3, FAM167B, FAM209B, FAM240A, FGF9, FGFBP1, FGFR1OP2, FKBP6, FMO2, FNDC7, FOXE3, FOXP3,
FZD1, GABRB2, GALNTL6, GAP43, GATA4, GCNT3, GIP, GJA10, GJB5, GLRA3, GLRB, GNAT2, GPR52, GRIN3A, GRM6, GRXCR1, H2AC1, H2BC11, H3-5, HES3, HLA-DPA1, HTR1B, IFNE, ILDR2, IP6K3,
IRAK1, IRX4, ISLR2, ITGA10, ITGB3, KAT8, KATNA1, KCNJ1, KCNJ2, KCNV1, KISS1, KL, KLK5, KMO, LAMB4, LAMTOR4, LCN10, LEF1, LGALS7B, LITAFD, LOC124900192, LRRC10B, LRRC23, LRRN4, LYZL1,
MBP, MEOX2, MIA, MPL, MRPL39, MYADML2, NAGS, NDRG1, NDUFB9, NFIX, NKPD1, NKX2-4, NPFFR1, NPIPA7, NPIPB9, NRGN, OLAH, OPRM1, OR10AG1, OR1E1, OR2A7, OR5P3, OTX1, PARP10, PCDHA8,
PCDHGA12, PGAM4, PGLYRP1, PIERCE2, PITX2, PLCL1, PLEK2, PLPP3, POSTN, POU4F1, PPCS, PRKCA, PRKCQ, PTPRQ, PUS3, QRFPR, RALYL, RASSF3, RBP7, RETNLB, RFC1, RIMBP3C, RNASET2, RNF39, ROPN1,
RSPO1, RSPO3, RTL5, S1PR1, SCAMP3, SCGB1A1, SH2D7, SKOR2, SLC10A4, SLC22A1, SLC22A24, SLC25A39, SLC28A1, SLC28A3, SLC38A8, SLC4A1, SLC6A17, SLC6A18, SLC9A6, SLC9C2, SLITRK1, SPDYC, SPRR2E, SPTBN5, SPX,
STOX1, STRIT1, SULT1A4, SUPT20H, SYCE3, TAS2R30, TAS2R5, TBX15, TBX22, TEX46, THEM5, THEMIS, TIMD4, TM2D3, TM4SF19, TMEM119, TMEM14C, TNN, TRADD, TSGA10IP, TSPAN32, TULP4, UGT1A8, VNN2, WDR87,
WT1, ZNF285, ZNF479, ZNF700
